Gene set: CPC006 VCAP 6H-BRD-K89692698-160.0
Species: Homo sapiens
Database: Enrichr library LINCS L1000 Chem Pert
Set type: genes differentially expressed after treatment with a drug or compound
Resource: https://clue.io/

Up-regulated or higher (21):
DDR2, GAPDH, CSF3R, ABCA5, NPAS2, IGHM, ABCA6, DNTTIP2, ATP6V0C, TAF4, DNMT1, ZWILCH, ITCH, ZKSCAN5, DPY19L2P2, SFRP1, AP1S1, ABI2, REEP5, CAPN9, ZWINT

Down-regulated or lower (20):
ENPP4, HNRNPL, TERF2IP, EED, ADAMTS7, SNHG20, GPR88, CCND3, CUL1, ARHGAP35, CALU, HERC6, COL18A1, CEP97, ADSL, CENPM, BABAM2, ICAM3, EHD1, CHMP6
